GSE210580_4_v_12_rag2_mouse
Mus musculus (genes given as human orthologs), Harmonizome dataset RummaGEO Gene Perturbation Signatures

astrocyte control pair cerebral cortex rag2 sex male vs microglia ko pair cerebral cortex rag2 / sex male (RummaGEO, )

Study: GSE210580
Link: https://rummageo.com/term-search?q=GSE210580
Set type: gene perturbation
Association: gene-gene perturbation associations by differential expression of genes across RNA-seq samples from NCBI GEO
Measurement: gene expression by RNA-seq

Increased expression (515):
SWAP70, CEBPA, IL12RB2, CFLAR, SALL1, ACTR3, RPL35A, LYN, RBPJ, CLIP2, SF1, ATF4, NFKBIZ, VPS26A, NRROS, NFKBIE, ABL2, CFH, ARHGEF6, FCRL6, LIMD2, ALOX5AP, ACP5, ARHGDIA, C9orf72,
NRBF2, EEF2K, IFNGR2, AP5B1, SLC12A6, MVP, MBNL1, ARIH2, PHYHD1, MTMR12, GNA13, DOT1L, ARL4C, EPSTI1, STARD9, SCPEP1, HDLBP, TMEM64, SMAP2, EFHD2, ZFHX3, KLHL6, FNIP2, CSTB, TM6SF1,
UTP3, ARPC2, GABPB1, MED11, REL, UBASH3B, CLEC4E, DENND4A, ATP8A2, TRA2B, CD33, FNIP1, PTPRC, JDP2, MGAT4A, MCL1, CYTIP, SERINC3, SEMA4D, TIPE2, CYFIP1, TEKTIP1, UBE2F, ZC3H12C, RASSF4,
MEX3C, DOCK8, GPX1, RASA4, CLINT1, SPTY2D1, VAV2, CAST, ASB10, HIF1A, VASP, SLC23A2, KRAS, XBP1, ARRB2, TGFBR1, LARP4B, SNX5, RAVER1, SLC16A10, MTMR14, POU2F2, TBC1D22A, ITPKB, ACOX3,
RILPL2, MEF2A, KCNK6, TTC39B, SDCBP, SIPA1, APOBEC3H, RPS19, DYRK1A, HS6ST1, TTC28, PCBP2, RPL30, GPR157, MAP2K3, MEFV, CAPRIN1, ITM2B, TREX1, SLC40A1, RALB, FAM133B, ATP6V1A, TMSB4X, GBGT1,
DAGLB, IL10RB, IER5, PSMB8, BTG1, PPP1R10, EDEM1, FUS, S100A9, TGFBR2, RPS9, CYBA, ZC3H12A, ATF6, RAC2, RPL7A, EHD4, C1orf54, ARF1, DENND4B, NFKB1, GRB2, IQGAP1, CLTA, RPS16,
TBC1D9, PCYT1A, SLC7A8, H3-3B, POLD4, BNIP2, UBTD1, RAB8B, PIM1, TPM3, ZSWIM4, TMEM132A, UPK1B, WAS, ADAM17, MAFB, RBBP8, TESK1, MAP3K8, JUND, PAG1, RPL18A, ACOD1, DONSON, SENP2,
NCF1, IRAG2, UBE2J1, BCL10, ASTL, TIFAB, TUFT1, RAB1A, WASF2, MEF2C, NFATC1, ARHGAP27, ETV3, B2M, JAK1, VSIR, TRIB1, PFN1, SQSTM1, DDI2, PRCP, PELI1, ITPRIPL2, CAPZA2, VPS37B,
NCOA3, MFSD1, SSH2, CD53, C5AR2, PKN1, CTSS, ACP2, FAS, CDT1, CTSZ, HSPA5, SPCS2, IRGC, TEP1, LSP1, EIF4A1, CTSB, RPL8, NFKBID, PDCD6IP, GPR137B, PACC1, SRGAP2, RELA,
RPS27A, VRK1, BRD2, VAMP8, RPL10A, CNOT2, ST3GAL6, DGKD, KPNA4, LRRFIP1, PLCG2, UBE2D3, CTDP1, RAP1B, HERPUD1, MYLIP, PLCL2, ICOS, GADD45B, MARCKSL1, GAS2L3, RPS2, TNFRSF1A, LASP1, PLEKHO1,
WDR26, IL2RG, COLGALT1, RRAD, RGL1, KLHL38, GNL3, APOB, BAZ1A, CLCN7, U2AF2, RAPGEF5, BASP1, NLRP1, ATP6V1C1, GMIP, NFAM1, PGS1, PLD1, SRSF3, CDC37, INTS12, MOB1A, PABPC1, UBE2I,
LGMN, LPIN2, ACSL5, LCP2, MAFF, TBC1D20, DDX21, GNS, NDEL1, LTC4S, KDM7A, AKAP13, IL10, SF3B1, EYA4, UAP1L1, PCBP1, PLEKHO2, NPC2, PTPN1, NFE2L2, RPS23, TACC1, PICALM, HNRNPK,
SMCR8, TTPAL, CCNL1, NKIRAS2, IFRD1, FSCN2, TNFAIP2, DOCK11, STK10, ANXA3, PXN, JUNB, SFPQ, CDC42, LACC1, PACSIN2, PMP22, DYRK2, HCLS1, RPS15A, DUOXA1, CD164, PRKCD, MTDH, TANC2,
USP12, UGCG, HEXA, PALD1, AKR1A1, CAPZA1, GIT2, CYTH4, CNDP2, SOX15, USP16, RPL17, JMJD1C, IL21R, TTC17, C6orf62, KDM6B, IFI35, FEM1C, NFYA, INTS6, SLMAP, TRPM2, IL6R, PLEKHG2,
PIK3CD, NARS1, CRTC2, DNMT3A, PMEPA1, AKNA, RELB, CRYBA4, C1QC, NHLRC3, CSF2RB, RENBP, CCT8, PRKX, NEURL3, PMAIP1, PCF11, P3H2, DAPP1, CDK12, CSF1, CASP8, RPL28, BLNK, CYB5R1,
LY9, RPL11, SRSF9, POMP, PTP4A2, VPS18, IER3, NRIP1, NINJ1, SPATA13, LPL, FBXW11, STK4, PPP1R15A, DIAPH2, RNASET2, SLC15A4, BRI3, COTL1, NCF2, RLIM, GUSB, MYO1C, TNFAIP3, NOD2,
TAFA3, SLC4A7, GTPBP4, ARL5B, HEATR5A, CCR7, ENTPD1, RPS3A, ICOSLG, BCOR, MYMK, COL27A1, CLTC, TRAF3, MAN1A1, SLC11A2, EPB41L2, HNRNPUL1, DNASE2, IL27, EIF5A, FHL3, PDGFA, AFF4, CLIC1,
IL17RA, CTSL, BIRC2, SLC29A3, TNFRSF11A, GGTA1, PTPRJ, RPLP1, ATP2B1, MAPKAPK2, PLIN2, DDX5, AEBP2, PWWP2B, M6PR, SYNCRIP, LRRC3, TGFB1, HNRNPAB, FMNL3, PAK2, ACTR2, GRN, CXCR3, CACUL1,
ARPC1B, YTHDF2, ELF1, CREB1, BRIP1, RHOB, TAB2, RNF19B, ATP6V0C, HMGA1, ZFX, RPS13, PIAS4, NFKBIB, UCP2, PRMT2IP, ETF1, TCIRG1, CD300A, LCP1, SUN2, ZRSR2, PACS1, CD9, CTSC,
CBL, STK11IP, RLF, ABHD12, NFKBIA, CAP1, APOBEC1, CTTNBP2NL, IL13RA1, SKIL, SAV1, ESR1, SGPL1, HPGDS, TNFAIP8, FBXO40, PTBP3, ARPC5, ZFP36, N4BP1, MAPK6, GLS, RNF2, TICAM2, NAB2,
FTL, SERTAD1, FBRS, PRKCH, RCSD1, RPL10, GLA, PIEZO1, PLAGL2, GRIPAP1, SELENOP, SOWAHC, UBN1, TPP2, CFAP45

Decreased expression (1351):
ELMOD3, ALDH4A1, TCAF1, G0S2, ENAH, TMEM229A, AGL, GCLM, RASA2, TRIM32, SDSL, GABBR1, FGFR3, GPRASP3, HTR6, THAP12, KAT6B, DAG1, ZMYM3, PDPN, RNF181, HADH, NUDT3, CCDC141, MMUT,
EPAS1, MMD2, HUNK, CLCN2, MINDY2, TSC22D1, NINJ2, FPGT, GATAD1, NACC2, DBT, SYNE2, NHERF1, DBP, TXNDC15, RND3, MYCBP2, ARHGEF4, TIMP3, LRRK2, BCAR3, PSPH, BCL2, NDUFA12, RAB30,
BRD8, S100A13, CRIM1, IGFBP5, SHISA4, ST3GAL4, GABRA4, PCDH1, C1orf198, LAMC1, ZBTB20, CCND2, ECE1, ARMC1, MYO3B, OTX1, EPHA5, LCLAT1, SLC25A4, PRKD1, CELSR2, AHI1, MAPK10, UBXN7, GPC4,
MEST, SLC20A2, AHDC1, PSIP1, PCYT1B, AKT3, MEIS2, ZNF664, ARPIN, RYK, FARP1, AK3, TMEM100, HMGCS2, MSI1, SLC25A35, GPRC5B, HIP1, PRR18, ACACA, B3GLCT, FDFT1, FMNL2, FMC1, DNAH5,
GNA11, EGFL6, ATOH8, LGALS12, C2orf69, MPDZ, TMEM35A, LRRTM2, FDPS, FADS2, ID3, CSRP1, NDUFS2, DHCR7, DENND11, TGFB2, MLF2, GDPD2, ARMCX4, PTK2, FABP7, MBOAT2, VWA8, GPHN, KIF1A,
MFAP3L, NEDD4, KANK1, EMP2, CNTN1, TRAM1L1, SLC7A10, SLC27A1, ZHX1, CDH10, AMPD3, PBXIP1, EHD3, ZER1, SRPK2, ECI2, FAXC, PPP3R2, SMARCD3, USP51, ATP5PF, HADHB, FRRS1L, ALCAM, SLC7A11,
KLHL13, ZNF219, ADHFE1, ADCYAP1R1, DIRAS2, CACNG7, LGI1, GUCY1A1, PCLO, NNAT, LRRC49, CTNND2, LIMK2, EFR3B, HEY1, MYO6, TLR3, MRAS, CCDC85A, PDK2, PARD3, GRIP1, RORC, LANCL2, DYNC2I1,
RGS20, CAMK2N1, LRTM2, GABBR2, PCDH10, ATRN, CDKN1B, ARHGEF9, FMN2, DNAJC18, FAM168A, ASTN2, ARHGEF26, PLPP3, HLF, MTNR1B, MARS2, ITSN1, LLGL1, MMP16, RFC1, ADAM23, ABCG4, ZBTB41, CTXND1,
TNIK, PKIA, ABI2, BLTP2, LMBR1, CSPG5, RIDA, AGPAT3, ARRB1, CRIP2, SLC25A23, APPL2, FGD6, PTN, TNFRSF19, ACO2, BCAN, KCNK1, BMPR1A, CDC37L1, PDE9A, CCDC9B, CIDEB, TOB1, MBD2,
ABCB9, CLCN3, AKAP11, ATP6V0E2, TTYH3, CAVIN3, COL4A5, AKTIP, FUT8, TMEM62, LXN, BAALC, OMG, CTTNBP2, EHBP1, TRMT9B, LIN52, FBXO32, MANEA, DOCK1, TECR, SASH1, FAM228B, GDF11, EML5,
GSTK1, GPR137C, RGS7, TNS1-AS1, NPR2, MAPK4, EPS8, GRAMD2B, LDLRAD3, TSPAN12, C12orf60, PGAM1, DENND4C, GRIN2C, HSD17B12, FAM184A, EVI5, PRODH, APOO, IFT81, PTPRT, CCN1, RPRD1A, SVIP, GRM3,
AKAP7, YAP1, PALS2, DOCK3, WWC1, PHF20, LRP8, KCNA2, FKBP14, DIPK1C, ARHGEF12, GPSM2, TSPYL4, TRIB2, MANSC1, ANKRD40, SLITRK2, SLC41A1, NTSR2, DCHS1, FAM13C, CFAP36, DLG5, CNTFR, TTYH1,
GRAMD4, TENM3, RORA, DZANK1, FADS1, RAB33B, AJM1, PRXL2A, FOXR2, RAMP1, PIGS, ADD1, RGMA, KIAA1614, NR3C2, TAF9B, ABCD2, KIDINS220, PDE8B, IGSF3, KLHL22, HIBADH, DAAM2, NWD1, SLC48A1,
EDNRA, CAP2, SYDE2, FREM2, FBXO21, EFCAB14, ESRRB, SFRP1, SGIP1, SLC6A1, GABRG1, MGLL, GPT2, PAPSS2, KCNK2, ACOT11, IFTAP, SPTBN1, SETBP1, PYGM, CCDC88C, MFF, TMEM94, RND2, DTX1,
ITIH5, FOXRED2, AMPD2, CPE, BTBD3, MPV17L, PLCD4, IL18, DBNDD2, COLQ, CPT1C, SCRG1, ANAPC2, KIRREL3, FAT4, KLHDC2, C1QTNF5, DAAM1, KCNK10, GPLD1, PLEKHF1, ACAA2, CHST10, LIMCH1, EPHX2,
GPD2, RBL2, GEMIN8, SMARCC2, TSC22D4, CISD1, USP54, KLHL5, WNT7B, ENTPD5, MID1IP1, POU3F3, HSDL2, GLI3, GRAMD1B, PAQR8, GLUD1, ALDOC, TRIM62, DOK7, PHYHIPL, GPR19, SCG5, SAMD4A, ARHGAP35,
TOX2, ABHD3, GALNT16, SSPN, ELOVL6, GRIK5, RFTN2, YLPM1, AHCYL2, MEGF9, SGCB, HSD11B1, ANKH, HABP4, ZNF507, SREBF2, SESTD1, SNAP47, RAB23, GNAO1, NCKAP5, NEBL, EPHX1, GLDC, PRDX5,
TAF7L, GPM6B, MTX3, ZNF106, POU3F2, YIPF3, MAOB, SHROOM2, RRM2, ADCY2, CLASP1, CPT2, ZDHHC17, CDH2, KDM4C, TSLIG2, CDH4, CREBL2, PFKM, CD320, IDH1, MTSS2, NDUFB11, ATP2A2, SOD3,
IGSF8, HNRNPH3, AKAP6, SLC13A3, B3GALT1, RDH11, TXNDC16, C9orf152, CBX5, BTBD1, SNAPIN, RTN3, BMERB1, FGFR2, PTCHD4, ELOVL5, TST, TTLL8, AMOT, BICD1, NAP1L5, PRRT1, CORO2B, CC2D2A, ACSL6,
UGP2, PTPN13, ACO1, TLCD4, BAMBI, TAGLN3, LRIG1, SLC13A5, TEAD1, CEP15, MSMO1, NADK2, SFXN5, DOP1B, LRRC4C, FHL1, SCAPER, ARPP21, ACKR4, RCBTB1, RTP1, AK4, PIGQ, CKB, LYNX1,
POMGNT2, NDRG2, FAM163A, NCAN, PHYH, HK1, SLC29A2, ALDH1L1, ADRA2A, TOM1L2, CCDC28B, GAL3ST1, NCAM1, ATL2, SLC38A3, KIF1C, ZNF462, SEC61A2, PHKA1, PYGO1, PEX11A, CCNJL, ALDH9A1, MMGT1, PHLPP1,
HIP1R, PSD3, ADORA1, TSPAN5, S100B, GHRL, ZNF446, FABP5, MIPOL1, ADGRB3, MACROD2, ZCCHC24, LDHB, PGAP4, GLO1, S100A16, ATG4C, HSPA4L, IKBIP, SPRY4, ELOVL4, ARHGAP26, GNL3L, LGR4, NEGR1,
MASP1, TADA2A, KATNAL1, TLCD1, WWTR1, PXMP2, HEPH, SDC2, PTER, ECI1, PLPP7, NPHP3, GCA, ACTR3B, GLG1, CDC42BPA, NLGN3, PTCH1, MLH3, PREPL, ZNF423, TKT, APBA2, PTPN4, OSMR,
AAMDC, ALDH6A1, TUBB2A, IFT80, ZNF438, ABCA5, MAPRE3, UBA2, PCDHB14, SLC7A2, RASSF10, GAMT, PCDHGC3, MAOA, MAGI2, NME7, EDA, SGO2, TMEM106B, PTPRZ1, ALMS1, HAPLN2, IDH3B, EGFR, CACNB4,
RCN2, CS, ENTPD2, NHSL1, PCDH9, ADK, UTRN, LTBP3, EDA2R, GCK, CBS, TMEM170B, PPP1R3C, SMPD2, NAAA, CHRDL1, CLASP2, IGFBP2, GPT, NABP2, CIBAR1, C1QTNF6, SLC25A16, PCDHGC5, PRIMA1,
FBXO2, RO60, GLUL, CCDC80, PHKG1, RFX3, TCF7L2, TMEM38A, TWSG1, SLCO1C1, IP6K2, BLTP1, E2F6, GCSH, ACSL3, SKIDA1, ELOVL2, ATOSA, ST6GALNAC5, PRKAA2, EMX2, CMTM5, TP53BP2, EYA1, EMC8,
DECR1, CIPC, FJX1, GDI1, LAMA2, SQLE, BRSK1, LCAT, IQSEC1, ANTXR1, HMGCS1, NIPSNAP2, SUOX, CCDC18, SPATA17, RAPGEF3, GASK1A, LRRC28, SYT11, ARNT2, CYB5B, GRK3, BTD, EPHB1, AXIN2,
DCLK2, ADRA1D, SORBS3, FAM110B, CHST1, CRYZL1, HIPK2, SYBU, STRBP, DRP2, SEPTIN7, CPNE2, FOLH1, CLDN10, CXXC4, OGDHL, PPP2R2B, OLFML1, ABAT, GOLM2, MYH7B, FZD9, SFXN1, AXL, ATAD1,
RIMS1, CCDC13, IFT57, LHX2, ARRDC3, IGSF11, PDK4, SNED1, KCNQ3, ASTN1, DIP2A, CHCHD3, TRIM9, DYNC2H1, SFRP5, ATP1B1, HACD3, GFRA1, LGI4, RNF144A, NDUFB6, PPARGC1A, MRO, VLDLR, BMP7,
RAB11FIP4, CERS1, CNN3, SCG3, MOBP, BTBD17, VNN1, CALCOCO1, KIF21A, ENPP5, PAQR7, GFPT2, ASPHD2, EFS, LOXL1, CAMSAP2, OPLAH, PBX1, GOLIM4, COL16A1, PTAR1, SNX14, FLRT2, STARD7, WDR93,
CHN1, TFCP2L1, PM20D1, QKI, BRINP3, PLCB1, VANGL2, FHDC1, P3H4, CCDC136, NCKAP1, FMO1, SYNPO2, TMEM63B, TAFA5, DTNA, VEGFA, TLCD5, ZFHX2, PC, HMGCR, DAB1, GPR37L1, AGGF1, CLIP3,
CA8, CARMIL1, NTM, PDHA1, HMGN3, PDGFD, MGAT3, STXBP6, MINDY1, PI4KA, CLMN, ALDH5A1, IDH3A, PTPRS, CASKIN1, SRGAP3, GYG1, TCF20, DDAH1, WDR31, IDI1, KCTD14, PRDM5, EPS15, MYOC,
NECTIN3, NLGN1, CASKIN2, ABHD4, KALRN, MFGE8, KCNJ16, CPPED1, MSI2, GTF2I, UNC5C, TSPAN7, TXN2, NDRG4, CASTOR2, ZNF827, SDHA, RABEP1, PNKD, ERC1, MTURN, GYS1, IGDCC4, DENND5B, SORCS2,
TMOD2, AMIGO1, MPP2, GDF10, SMARCA1, BPGM, KIFBP, KLF9, CTIF, EMC3, HDAC8, HDHD2, MAST4, HSPA2, PREX2, DNER, MYH15, FAM171B, IL17RC, PKD1, ZNF641, TMCC1, ATP5MC3, FBXO8, GRID2,
SORBS1, TMEM129, ALDH7A1, SPATA3, HMGN5, GPR37, PKNOX2, THRA, GJA1, AASS, SACS, CPEB3, OLFML2A, LRRC2, ANO5, CTH, ATP13A4, PDE7B, MT3, RNASE13, STARD4, GABARAPL1, TRPC1, LSS, NR2E1,
MARK1, TMX2, SPARCL1, ARHGEF19, SRR, TSPAN3, MAP9, HUS1, ARHGAP32, ACADM, TRIL, SLC30A10, ACYP2, CCSER2, MICAL2, CA2, VCL, SPON1, BMPR1B, SLC6A9, CADM2, SEPTIN5, BCAS1, GPAM, KCNG4,
AIFM3, FNBP1, MVD, NIM1K, DNAAF9, VPS26B, PPM1B, NFIA, PRDX2, NPDC1, WNK2, FYN, ZNF770, EDNRB, TRAF4, RANBP17, MTHFD1, XPR1, MLC1, SLC25A12, HEPACAM, DGKB, PDCD4, BACE1, TMEM150B,
FXYD1, SYN2, IGSF1, KIAA2012, VAMP2, USP46, PLAAT3, CLU, PFKP, ADGRB2, SMPD1, CLMB, IRS1, PPP1R3G, MYORG, BRSK2, FGF1, GLRB, MFSD8, THY1, TPRG1L, SARDH, SYN3, L2HGDH, GPC1,
ANKRD28, EPHA4, AQP4, BCR, SLC22A17, LANCL3, S1PR1, TECPR2, NR1D1, PRELP, SCARA3, FASN, PLEKHA7, LSAMP, SLC1A3, NCOA1, DMRTA2, FGFRL1, ATP2B2, FAM171A1, DMD, SCRN3, GPM6A, KCND3, NIPA1,
GNG12, SOX8, PLEKHG1, RABGAP1L, B3GALT5, PCBP4, CERS4, LRRC9, PSAT1, TRIM44, ASRGL1, STT3B, MEGF10, CRISPLD2, JAM2, RIC3, AAK1, CYP46A1, FAH, CCDC87, ME1, CHST2, ZFYVE21, UNC13C, TMIE,
TPI1, DZIP1, FSD1L, SLC1A4, LAP3, RASGRP1, GPRASP1, PON2, GPC5, DMTF1, JMY, ENTPD6, RGS6, NPAS2, OCRL, IVD, SYDE1, ZHX3, FBXO10, WASF3, MCCC1, LTBP1, DLAT, ITGB8, PPP2R3A,
WFS1, LRRC4B, ACOX1, ARHGAP21, TTBK2, SEMA6A, TRIM37, DOLK, CADM4, FZD10, BRD10, VCF2, KCTD1, GPX8, SS18L2, DBI, PLEKHB1, CBR3, PIERCE1, NCAM2, PHKB, AFAP1, RORB, KBTBD11, APOC3,
ARL2BP, CHL1, NEO1, CHCHD10, MAP2, PGK1, RFX4, SCTR, SESN3, DHTKD1, SCCPDH, FAM234A, KCNN3, TUBB4B, MDGA2, MTCL3, LRRC58, HSD17B7, CKAP5, GNPTAB, PGP, NDUFS5, ABCC5, LYPD6, ADGRL1,
NTRK2, EPB41L5, SBK1, DMPK, PIP4P2, LGR6, DBN1, GLRX2, RGCC, DLC1, PAQR4, POLR3H, SEMA6D, ACSS2, SMPDL3A, KCTD17, DHCR24, FERMT2, BRMS1L, ASB8, ARHGEF17, XYLT1, FOXG1, KCNJ10, BCL2L2,
LURAP1, SLC25A34, PTPRF, RNF141, PKP4, TSPAN15, FAM181B, ADGRB1, SOX5, NEK8, PPM1K, PRNP, PYGB, PCDH7, FREM1, SALL2, PRRX1, PARVA, ROBO1, CENPB, PIK3R3, CCSER1, ECHDC1, FAT1, CNNM3,
NFIX, LIX1, CXCL14, NYNRIN, TPRKB, TDRD3, ITGA7, MARCHF6, FAM20A, NSDHL, AGT, DOK6, SLC25A1, TRERF1, TFDP2, ATP1B2, MDH1, ETV1, PCYT2, KLF12, WSCD1, LRP4, PFN2, PACSIN3, DDHD1,
LRP3, CHI3L1, GPR146, PLA2G7, FOS, RCAN2, TBCEL, GABRB1, TIMP4, LRP1B, DISP3, SC5D, INHBB, NRCAM, MFN1, MBP, GAREM2, RALGAPA1, PORCN, EFHD1, CHIC1, NGEF, DHRS1, SLC6A11, PGM1,
VWA1, USP32, KIF1B, ZEB1, SOX6, CD99L2, DCC, RAB9A, PPP1R1B, SLC22A23, CTDSPL, HACD2, FGFR1, NRXN1, CLDN12, P4HTM, LAPTM4B, ATG9A, CDH11, MTOR, PTX3, C6orf136, DERL3, CD47, NEUROG1,
CEP85L, TET1, DDIT4L, HDGFL3, RAB39B, PMM1, KIF5C, TMEM254, CPQ, ID1, ARHGAP42, PCBP3, TIAM2, THRSP, FH, CAMK2G, H6PD, FKBP10, DPY19L3, WASHC2C, ADGRL3, FZD3, PCDH17, LDLR, SOX11,
PIGT, GRIN3A, SLC25A18, SLC15A2, CDS2, PNMA8B, ASS1, ANKRD6, COL5A3, CHAC2, SMIM45, DKK3, SLC4A4, FAM234B, ZNF354C, STARD13, RAB13, ALOX15B, KIF5A, DLGAP1, HDHD5, PXDN, FADS3, RPP14, ID4,
ROBO2, ADAMTS20, TJP1, PLS3, CROT, SHISA9, EVA1A, ARAP2, EIF1AX, NFIB, SPIRE1, SLC39A12, CADM1, AP5S1, PHACTR1, NXPE4, TFRC, CYP51A1, HTRA1, FAM120C, ACSBG1, PDGFRB, BBS2, FAM184B, ADD3,
SMOC1, SPSB4, ABHD11, RNF182, PRDM16, KIAA1549, CACHD1, PANK1, RIMS2, CTSO, ANGPT1, BHLHE40, NRXN2, MYO10, AUTS2, SORL1, AOX1, LUZP2, MCCC2, AGPAT5, PAX6, ADAMTS9, RHOBTB3, POMT2, RHOU,
TMEM18, WDR7, FARS2, AKT2, MTARC2, PRICKLE2, PSD2, INSIG1, NDUFV1, NKAIN4, CECR2, SIK3, CRY2, FUOM, DCLK1, GAPDH, CSDC2, VDAC1, GAL3ST3, AHCYL1, MAGI3, NBR1, EPDR1, PALM, C22orf15,
MCC, TTC3, FLRT1, PTGES, NRBP2, ASAP2, ANK2, STOX2, ACBD5, ERG28, NEDD9, SETD7, ARHGAP5, LPIN1, COL5A2, PIK3IP1, NRG1, CTNNA2, PHACTR3, TRPS1, AMER2, KLHDC7A, CCDC190, MROH7, PLXNB1,
MPV17L2
